Gene list: BRD-U61997977_WZ-4-145_SKBR3_3_h_3.33_um
Species: Homo sapiens
Database: Harmonizome dataset LINCS L1000 CMAP Signatures of Differentially Expressed Genes for Small Molecules
Set type: small molecule perturbation
Association: gene-small molecule associations by differential expression of gene following small molecule perturbation
Measurement: gene expression by L1000 assay

Increased expression (30):
- 1060P11.3
- AHNAK2 (AHNAK nucleoprotein 2)
- CD44 (CD44 molecule (IN blood group))
- CDKN1B (cyclin dependent kinase inhibitor 1B)
- COLEC12 (collectin subfamily member 12)
- EMX2 (empty spiracles homeobox 2)
- GPNMB (glycoprotein nmb)
- GRB7 (growth factor receptor bound protein 7)
- GSN (gelsolin)
- IGL (immunoglobulin lambda locus)
- KCNMA1 (potassium calcium-activated channel subfamily M alpha 1)
- MANSC1 (MANSC domain containing 1)
- NAV2 (neuron navigator 2)
- PBX1 (PBX homeobox 1)
- PIK3IP1 (phosphoinositide-3-kinase interacting protein 1)
- PLIN2 (perilipin 2)
- PRUNE2 (prune homolog 2 with BCH domain)
- RGS1 (regulator of G protein signaling 1)
- SESN1 (sestrin 1)
- SLC38A1 (solute carrier family 38 member 1)
- SLC6A8 (solute carrier family 6 member 8)
- SLC7A11 (solute carrier family 7 member 11)
- SPOCK1 (SPARC (osteonectin), cwcv and kazal like domains proteoglycan 1)
- SRPX (sushi repeat containing protein X-linked)
- SYNJ2 (synaptojanin 2)
- TRIP6 (thyroid hormone receptor interactor 6)
- TSC22D1 (TSC22 domain family member 1)
- TSC22D3 (TSC22 domain family member 3)
- TXNIP (thioredoxin interacting protein)
- XIST (X inactive specific transcript)

Decreased expression (21):
CDC25A, SOX9, CD1E, PDLIM3, DUSP4, CCN1, CEACAM1, IER3, CHGB, CCND1, TIMM9, S100P, CCL2, CCR2, F13A1, MYL1, ADO, NRIP1, F3, HBEGF, LEF1
